Gene list: BRD-K63997411
Species: Homo sapiens
Database: Harmonizome dataset LINCS L1000 CMAP Chemical Perturbation Consensus Signatures
Set type: small molecule perturbation
Association: gene-small molecule associations by differential expression of gene following small molecule perturbation
Measurement: gene expression by L1000 assay

Increased expression (198):
ALDH9A1 CADPS2 MAGT1 MYO9A MSRA TRIM38 PTK2B SFI1 PIAS1 HAGH CCDC28A TMEM51 SLC13A3 TRMT2B NEK2 TPMT TRIM52 XPNPEP3 DENND2D FLCN ATP6V1E1 SIGLEC1 FMO1 PADI2 SACM1L
SH3BGRL DEGS1 TEX2 TAX1BP1 RNASEL SNTB2 TMEM255A TMBIM6 CXADR LRRC37A3 BTN2A2 ADAP2 WDR26 SERPINB7 NTNG1 USP29 ZER1 KPNA6 NUP214 USP9X SLC6A12 RNASE3 SRSF11 BSDC1 SLC16A10
CALCOCO1 SATB1 LGALS9 NOX4 RANBP10 TERF2IP GSPT2 PLD1 ACO1 FYB1 PRRG4 LOC283683 EHHADH IL2RG STK38 TSPYL2 RHPN1-AS1 SEMA6D SLC31A1 TK1 PYHIN1 RADX GIPC2 PROZ SLC22A2
XKR8 FGD6 BCO1 NPL PAFAH2 UMOD UBE2O MAPK10 TULP3 CWH43 DPP6 PBLD SNX29 TBC1D15 OSTM1 TAS2R1 GPATCH2L CDC23 ASIC3 GOLGA8H LGMN ATP1B2 CALCOCO2 PPP1R9A VWA5A
POLR2J4 RFWD3 NAIP NARF RNF186 FBXO3 CRAT UNG ARVCF NEU3 ECHDC2 CRYAA CETP TST VPS33B TEX15 TUBB4A AMPD3 HSPA4L ST13 FBXO28 ADAT1 SEMA3A EIF2AK2 FCER1G
IL18RAP RNASE2 TCN2 CYP27B1 OR10J1 ZNF671 CYP17A1 CPM CCL5 KHK KIF13A SLC13A1 ACTL8 CRYM BTN3A1 ANKRD11 SH3YL1 P2RY1 ISCA1 RNF122 MFSD11 MUC3A DENND4C IFFO1 MANBA
MICAL1 BLCAP ORC6 KCTD13 MOGAT2 PLEKHB2 HSPA2 TTI2 BANP ATG14 RPS15 DHX40 DKFZP586I1420 MICALL2 BPGM SCPEP1 IKZF2 AMMECR1 SCML2 POLR2A PATJ PRKACG SLC6A8 MORC3 CCDC71
CTSW LONP2 FAM8A1 SPATA6 FICD IPO13 PRSS16 LGALS3 CDS1 CHI3L1 ARG2 PGLYRP1 DHTKD1 FOXO3 PIN4 RUNDC3B RAD51AP1 PPFIBP1 ARHGEF6 KDM4C PIK3IP1 GLCE SENP5

Decreased expression (245):
SERTAD3 ID1 UGP2 HTRA2 SCCPDH HOXC13 DNASE1L1 PRMT1 UBL4A NPM3 DDX54 EIF2B2 ATIC GPR35 ZPR1 DAZAP1 SLC9D1 WSB2 KRT16 STK24 AIMP2 SLC20A1 CENPB SMAD7 ITPA
FBL SPATS2L PRB3 HR SLC41A3 NSMF CACNA1S DVL1 MUC5B SFN PRPF31 SLC25A15 TBC1D2 LMX1B SYNPO2L AGPAT2 PUS1 PRR4 PIGO SERPINB5 SERPINA10 RFXANK GPN2 PACS2 CTNNA3
ZNF324B CPS1 WDR1 COL5A1 PPP6R2 SLPI PCDHB6 WDR43 SLC29A2 TSKU LRRC32 PARVB TFF2 PLEKHA6 KRT7 TRIP6 USP20 PRSS1 IRAK1 MAVS SMYD2 SCN5A MRPL12 MRPL24 DLX6
DCPS PRELID3A PSMC3 LRRC20 UBE2M UNC45A STK16 COPS8 DOK4 FARSA C4BPB BATF KIF1C ID3 PJA1 CDA IL4 TICAM1 ABR NARS2 MSC B4GALT7 VGLL3 MGAT4B KALRN
POFUT1 SEM1 GFRA1 EFNB3 AHNAK2 NNMT TBC1D16 MDFI CBX2 ORC2 ERF STATH CUEDC2 PEA15 IL21 MARCKS NUDT3 POLR3D TBL1XR1 GAMT PNO1 ETFA BHLHE40 FHL2 TLK1
CAVIN3 SYNE3 MUC5AC LMCD1 STK25 DUSP2 HCG9 UBE2S PDAP1 SET RARA FLNA DUX4L8 SOX12 ZBTB32 APOBEC3A TLCD3A ZNRD2 SPRR1A RIOX2 OR10H1 RNF126P1 CCDC90B CYP4F11 RARG
ABI2 SMARCAL1 ATP2A1 NFATC1 UTS2 SYMPK PRR7 PTGES2 AKR1C2 TNNT3 HDAC4 TBX2 PALLD IGF1R FAM216A CTBP1 SOCS7 KRT6B ENC1 PIEZO2 TNFRSF14 THOC6 FBXO40 NOTCH3 AKR1C3
KPNB1 AMDHD2 FTSJ1 KRT17 GAB2 URM1 CD226 TNNI1 PCDHB13 ABCA11P SIGMAR1 ACTB CDK9 ELOVL2 PDIA5 PRB1 PRMT5 IL2 SPRR2B LRRC61 MRPL19 MTMR2 MYH2 SARS2 MBOAT2
CACNA1G PVR FGF21 GTF2H4 ANKRD26 AKR1B10 CDS2 OXT DSG3 AKR1C1 CD151 BRD3OS PRDM8 IQSEC3 TIMM8B SPOUT1 RHOD PAQR4 CRIP2 FGF17 PFAS TRMT1 PCDHB11 LRFN4 PRKDC
BRD3 PLEC GTF2IRD1 CSTPP1 TRDN CAD ZFTRAF1 PKP3 GLI2 TMEM126B TSR3 PARP3 ZDHHC24 CTDSP1 NHP2 HNRNPD INO80B ASMTL-AS1 BYSL CHST2
